# CPC020 MCF7 24H-isotretinoin-10.0

Organism: Homo sapiens
Source: Enrichr library LINCS L1000 Chem Pert
Set type: genes differentially expressed after treatment with a drug or compound
Resource: https://clue.io/

Up-regulated or higher (37):
ADAM28, IGHM, ABCA1, GTF2H2B, ELOVL6, AHCYL2, EPCAM, CLEC7A, FKBP1A, SORBS3, BMP7, AICDA, HDLBP, API5, CEP135, ALDH18A1, ZNF451, CENPM, PPP1R17, EHD1, EYA2, TP53BP1, FAM184A, EIF5A, ARHGAP33,
TWF2, FDFT1, ANK2, USP14, IQGAP1, PKP3, IRF5, TRIM13, RAC2, ARHGAP32, APBB2, APIP

Down-regulated or lower (25):
- NET1 (neuroepithelial cell transforming 1)
- RBCK1 (RANBP2-type and C3HC4-type zinc finger containing 1)
- ATAD2 (ATPase family AAA domain containing 2)
- SHTN1 (shootin 1)
- NRSN2 (neurensin 2)
- RAB2A (RAB2A, member RAS oncogene family)
- NRTN (neurturin)
- HUNK (hormonally up-regulated Neu-associated kinase)
- IDH3A (isocitrate dehydrogenase (NAD(+)) 3 catalytic subunit alpha)
- BNIP3 (BCL2 interacting protein 3)
- LHFPL6 (LHFPL tetraspan subfamily member 6)
- NRG1 (neuregulin 1)
- TEDAR (terminal epidermal differentiation associated RNA)
- ACKR4 (atypical chemokine receptor 4)
- ITGB4 (integrin subunit beta 4)
- BDH2 (3-hydroxybutyrate dehydrogenase 2)
- GAR1 (GAR1 ribonucleoprotein)
- MIIP (migration and invasion inhibitory protein)
- HUS1 (HUS1 checkpoint clamp component)
- P2RY14 (purinergic receptor P2Y14)
- ARHGAP35 (Rho GTPase activating protein 35)
- LSM14A (LSM14A mRNA processing body assembly factor)
- DNAJA2 (DnaJ heat shock protein family (Hsp40) member A2)
- GPR161 (G protein-coupled receptor 161)
- WIPF2 (WAS/WASL interacting protein family member 2)
